Organism: Homo sapiens
Source: Enrichr library LINCS L1000 Chem Pert
Set type: genes differentially expressed after treatment with a drug or compound
Resource: https://clue.io/

Up-regulated or higher (151):
PAX4, ADAM11, GEMIN4, GZMA, AKAP8L, UBE2C, C11ORF48, CSTF1, SLC27A3, C11orf71, IL4R, IGHM, LAP3, ESR1, EZH1, FBL, CBLL1, BCAN, CLN3, ALDH1L1, ARHGAP12, COL8A2, ADD1, FZD9, HMX1,
CPD, RNGTT, SOX4, ISYNA1, ANKRD17, ANP32A, BEX4, AVEN, CASKIN2, PTK2B, TANK, CEP83, HDGFL3, WASHC3, CDHR1, GTSE1, DLEU2, CALM3, CD81, CFH, CDC25B, ARIH2, ADH5, ADCY2, CBL,
EDA, CDH15, CEP76, A4GALT, DST, MAIP1, VWA7, GRID2, CT62, ANXA2P1, ERLIN1, ERGIC3, PRKAG2, CDK16, HEY1, NPC1, TRAP1, C2CD5, PMM2, CYP2R1, SPACA9, DNMT3L, TAF1D, TSKU, BNC2,
ETV2, DCTD, APOE, PRDX1, NOSIP, MS4A12, GPR107, ACAN, CAV2, CCL25, RGS2, ATXN10, GRIK1, UBQLN2, CD40, PCM1, MAPKAPK5-AS1, RABL6, TMEM97, FUT1, HIVEP1, SCCPDH, ACOX3, POLD4, PKP3,
MVB12B, CHMP4A, EPOR, EP300, CHRNA9, H4C1, AAMDC, CCDC86, ASRGL1, MNAT1, AURKB, CASP1, AQP1, TAF4, SNCA, DSC2, HSD17B11, KRT12, HIGD1B, PHKB, JUN, DSE, DNAH9, GABRB3, EDEM3,
NFATC4, LMO4, CNTN1, FOXRED2, CROCC, ANKRD12, ADCYAP1, DERA, MPIG6B, CCNA2, DKFZP434A062, C5, CHIT1, PCK2, JPT2, ARID1A, CPA4, TP53, GLRA3, CORIN, CDH3, HIGD2A, HCRT, DCAF10, AP3S2,
IL13RA1

Down-regulated or lower (294):
ABCE1, ABHD2, ACOT13, ACSBG1, ACTA1, ACTB, ACTR5, ADAM5, ADCK2, ADCY1, ADCY9, ADGRA2, ADGRE3, ADRB3, AFF1, AGGF1, AGRN, AHCYL2, AJAP1, ALAD, ALDH7A1, ALG12, ALOX12, ALOX12B, ALOX5AP,
ALPG, AMD1, AMH, ANAPC5, ANKHD1, ANKLE2, ANKRD12, ANKRD13C-DT, ANKRD27, ANKRD36BP2, ANO10, ANXA2, ANXA3, APAF1, APOBEC3C, APPBP2, ARHGAP25, ARHGAP35, ARHGDIB, ARHGEF40, ARL1, ARL6IP4, ARMC8, ARSB, ASB1,
ASB8, ASMT, ASNS, ATF1, ATP5MG, ATP5MJ, ATP6AP2, ATP6V0A1, ATP6V0A2, ATP6V1A, ATP6V1D, ATP6V1F, ATP8B4, BAD, BAHD1, BAIAP2, BBS10, BCAR3, BCKDHB, BCL6, BMP7, BTN3A1, C2CD2, C6orf47, C7,
CACNB1, CACNB2, CACNG1, CACNG2, CADM4, CALD1, CALM1, CAMK2G, CAPNS1, CAPRIN1, CASK, CASP10, CCDC33, CCDC40, CCL18, CCL5, CCL8, CCNK, CD164, CD24, CD47, CD80, CD84, CD86, CDC14A,
CDC16, CDC42EP3, CDH18, CDHR5, CDK2, CDKL3, CDKL5, CENPA, CEP85, CES3, CHIC2, CHRNA4, CHRNB3, CHST3, CIAPIN1, CIC, CIZ1, CLDN11, CLDN9, CLEC5A, CLIC4, CLINT1, CLTA, CLTC, CNIH1,
CNOT2, CNOT4, CNOT7, CNTLN, COA1, COL10A1, COL4A6, COL5A1, COMMD8, COPE, COPZ1, COX5B, COX6A1, COX7A2, COX7B, CR2, CRK, CROCCP3, CRYBB1, CTSE, CTTN, CUL4B, CYP2A7, CYP2C9, CYP2D6,
DAXX, DBN1, DCAKD, DDOST, DDR1, DEGS1, DIMT1, DLEC1, DLX4, DNAJC1, DNAJC9, DNASE2, DOCK9, DUSP3, EED, EGFR, EIF4G1, ELMO1, ENOPH1, EPHA4, EPS8L2, ETF1, FBXO11, FBXW4P1, FCAR,
FDFT1, FERMT2, FGF18, FGFR2, FLJ11292, FOLH1, FRAT1, FRAT2, FUBP1, FXYD3, GABPB1, GABRA5, GABRG2, GAS7, GFI1B, GK, GMIP, GML, GMNN, GMPR2, GNAS, GNB3, GOLPH3, GORASP2, GPATCH3,
GPLD1, GPM6A, GPR161, GPR25, GPX7, GRK3, GSTA1, GTF2A1, GUCA2B, GUCY1A2, H2AC4, H2AC6, H2AC8, H2AZ2, H2BC5, HAMP, HLA-DMA, HMGCS1, HNRNPC, HNRNPH3, HPCA, HPGDS, HROB, ID4, IKBKB,
IKBKE, IQGAP1, ITGB5, ITSN2, JMJD6, KARS1, KIFBP, KYAT3, LAGE3, LHCGR, LINC01565, LPCAT4, LRRC41, LSR, MBTPS1, MOG, MTA1, MTERF3, MYL9, NAV2, NENF, NET1, NOTCH1, NPRL2, NPRL3,
NR1H2, NRCAM, NRG1, NUP133, OR10J1, OR2W1, OXCT1, P2RY13, PAFAH1B1, PAFAH1B3, PEX11A, POLB, POLR2K, PRKACA, PRUNE1, PSME2, PSMG1, PTGER4, PTPN21, PTPRC, RAB31, RAC2, RETREG2, RPN1, RRN3,
RRP12, RUVBL1, SACK1E, SCRN1, SLC37A4, SLC5A6, STAT5B, TFDP1, TIMM17B, TMCO1, TMEM106C, TOMM34, TRAPPC6A, TRIM2, USP7, WASF3, ZC2HC1C, ZDHHC6, ZNF821

Gene list: CPC006 PC3 24H-curcubitacin i-10.0
